Organism: Homo sapiens
Source: Harmonizome dataset LINCS L1000 CMAP Chemical Perturbation Consensus Signatures
Set type: small molecule perturbation
Association: gene-small molecule associations by differential expression of gene following small molecule perturbation
Measurement: gene expression by L1000 assay

Increased expression (282):
MRPL12, OGFOD3, NPY6RP, NME1, PROCR, MMP27, CTDSPL, KLHL28, PCBD1, LIMS3, ACSM1, RAB8A, SIX1, PHC3, SH2D3C, SCN10A, SLC12A7, POM121L2, HAUS7, PGLS, HPSE2, SGCE, LPAR1, GATB, FRMD4A,
ACVRL1, SLC35F6, EMID1, PSG4, HOXB7, GRM6, FAM76A, FBXW10B, ABI3BP, ARHGEF10, ACKR4, RALGPS2, LCE2B, CENPX, ITPR2, PXMP2, ELOVL1, ATP5MC2, CCR8, RPL23AP32, DNAH2, NPIPB3, ZBTB44, ANXA2, SCIN,
COPS6, PSG1, ARPC1B, LAMC3, SNRPF, RFXANK, IL37, MRPL17, PTK6, PCDH12, FGF20, HOXB1, AK5, EDEM2, RHOC, MBTD1, TASL, ATF6B, OXLD1, PNPO, ANXA2P2, NME6, ACOT8, FLRT3, KCNJ9,
FN3KRP, NNMT, CBR3, PSG7, NHP2, DSC1, CD151, KLHL29, NDUFC1, MRPS16, LGALS13, PRPS2, P3H4, LAX1, LSM4, FBXW4P1, CCZ1B, TWIST1, MZT2A, MRPS15, PLOD3, SPN, PGLYRP4, PAX2, ARL6IP4,
BANK1, LGALS1, MAGED2, SLC35H1, HCFC1R1, TRPM8, PON2, EBNA1BP2, PRPF19, PPFIBP1, ASPSCR1, ZBTB24, PLA2G4C, RHBG, S1PR4, RAB40B, CFAP70, GNL3L, SLC6A3, POLR1B, SPINK5, NDUFS6, FBXW12, CTSC, DPP4,
TMEM140, CCNJL, SLC17A4, NT5C, ST3GAL4, OAS3, DMAC2, TCP10L, TAF1D, ARMC9, KLK6, HFE, TEX13B, TRPC2, CHSY1, PHB1, SNCG, MFSD11, CNTFR, PGRMC1, SPTLC3, SDC1, MRPL34, U2AF2, IL20RA,
DIP2A, GUCY1A1, VPS11, PRMT1, CYP2U1, LAGE3, ENDOD1, ATOX1, VPS53, ABCA3, MCUR1, PMVK, KXD1, CDKN2A, GPR39, DYM, GSTCD, TBX6, GPS1, INSL3, INO80D, ZNF160, ULBP1, SLC34A2, ABL2,
ZFHX4, TRIM5, FAM86C1P, F2RL3, RACK1, BICDL1, EDF1, NUP210, RIMS2, P2RY6, SAP30BP, ATG10, TEX28, FOXP3, PREX2, ESR2, TRIO, CDC14B, NRIP2, SLC19A4P, TMSB4Y, GATC, STON1, NDUFAF3, CD226,
ZMAT5, MAB21L1, SNX19, SLF2, POPDC3, GPR15, DDX60, F2RL2, ZNHIT1, HTR3A, TCHH, LAMA4, PKD1L1-AS1, RCBTB1, EMX2, CARMIL1, DCHS2, ALDH1A3, NTAQ1, NR2F2, CHODL, CHD2, CSN3, SMPD2, BMP4,
SP100, ORMDL2, TMEM212, ECI1, OBP2A, EGLN3, MICAL1, EYA4, TREX2, SCNN1B, WSB1, TAS2R13, NXT1, WFDC2, ELP6, SMIM14, APRT, R3HCC1, CPNE1, ADCYAP1R1, TRH, EVA1B, TSR3, ZDHHC24, ZNF440,
STAB1, COX11, EFCC1, ANO10, FOXI1, FMO2, CD34, MRPS12, PKNOX2, SLC12A8, OAS1, DYNC2LI1, CCDC68, MRPL23, SYNGR2, ABCB1, TBX10, GYPC, GFRA1, GNB2, ZNF611, PXMP4, GDF10, NQO2, CERS4,
GRM4, PTCH2, CDK6, SLC2A4RG, SPIDR, ALPK1, IKZF4

Decreased expression (222):
RPS23, ORM1, RPS18, CDC37L1, RPL41, RPL23A, RPL21, RPL7A, RAD51, HAUS6, MAN1A2, ZNF106, ZC3H13, MAD2L1BP, CEP55, ELOA, AARS1, ADGRA3, RPS15, CES1, PPP1R1A, CNN1, HIC2, SRF, CYRIA,
RXRA, PPP4R3B, PAX9, CAMSAP1, ARSB, ATAT1, TSPYL4, DBF4, OLFM4, KCNMB1, BUB1B, MED20, NKX2-2, MTARC1, MCM10, TRIM24, ESPL1, WDHD1, SERPINA4, TCEAL2, CRMP1, CDC25A, CLTCL1, KRT13, CDK8,
MAT1A, CDC5L, EEIG1, DHX29, MORF4L2, LMOD1, RPL39, HSD17B6, FAM20B, RPS4X, CENPC, TRIM27, JAK2, CPA1, SEC63, AGO4, RNF38, MAP2K1, RPLP0, CTRL, RPS10, KIF23, ST3GAL6, RPL37A, FUT9,
CAMK2B, BLM, CLPX, GLS2, IQGAP1, ALB, ZBED4, HGFAC, RIT2, MMP9, ANKRD17, PAIP2B, DTX3, CYP2C9, RESF1, CEP97, AREG, SH3GL2, ELK4, SRRM1, KDM5B, KCNN2, STMN4, GYG2, CAT,
CAB39, MTMR9, SOX2, RUBCNL, UNC119B, TBC1D1, PLAA, ING2, FEM1B, F3, CDK5R1, TPR, H2BC21, SLC22A1, ERCC6L, C14orf132, STK38L, CRKL, BTAF1, AHCTF1, MAP2K4, PKP1, KIF5C, GPR162, PDXDC1,
SLC6A16, CDK12, ZBTB14, APC, GRP, FIRRM, ANKRD12, PURG, EPHA5, NAP1L3, ZCCHC14, IREB2, ST13, TATDN2, CD4, PNISR, CACNA1H, DGKB, SAA4, RALYL, CNOT1, OSBPL11, RTF1, PAH, SERPINF1,
ZBTB39, ALDH4A1, MIOS, KHSRP, BCL11B, IL10RA, SLC14A1, ZC3H14, MARF1, GCHFR, TULP4, GTF3C4, LCOR, ADAM7, KPNA4, ZNF215, CYTH1, EDDM3B, THUMPD1, MYLK, RRN3, RASAL2, UBE4B, DEDD, HERC1,
TYRO3, ARHGAP11A, KIAA0586, DPF1, ASGR1, CERK, ID4, NIN, DENND1B, KCNB1, HECA, DGCR11, USP6NL, ZFAND5, KIF20B, LANCL2, DVL3, CTSB, KDM7A, CCL14, SSH1, CCNJ, PLK4, TUG1, MACROH2A2,
POLR2B, MAPK1, MGAM, RRAGA, POLQ, DIP2C, TMEM158, TRAPPC10, R3HDM1, CEP76, LGMN, RCOR1, CDC27, GGA2, APOM, ATF7IP2, LRRC15, IGFALS, HAND2, PARP8, NCAN, WDR37

Gene list: BRD-K07351191
